Gene set: CPC006 U937 6H-BRD-K57080016-80.0
Species: Homo sapiens
Database: Enrichr library LINCS L1000 Chem Pert
Set type: genes differentially expressed after treatment with a drug or compound
Resource: https://clue.io/

Up-regulated or higher (65):
- ABR (ABR activator of RhoGEF and GTPase)
- ADH5 (alcohol dehydrogenase 5 (class III), chi polypeptide)
- ALDH6A1 (aldehyde dehydrogenase 6 family member A1)
- AP1M2 (adaptor related protein complex 1 subunit mu 2)
- APOC4 (apolipoprotein C4)
- APOD (apolipoprotein D)
- ASGR2 (asialoglycoprotein receptor 2)
- ASH1L (ASH1 like histone lysine methyltransferase)
- ASRGL1 (asparaginase and isoaspartyl peptidase 1)
- ATF4 (activating transcription factor 4)
- BAHCC1 (BAH domain and coiled-coil containing 1)
- BBIP1 (BBSome interacting protein 1)
- BIRC2 (baculoviral IAP repeat containing 2)
- BLOC1S1 (biogenesis of lysosomal organelles complex 1 subunit 1)
- BRCA2 (BRCA2 DNA repair associated)
- BTBD2 (BTB domain containing 2)
- BTF3P11 (basic transcription factor 3 pseudogene 11)
- C2CD5 (C2 calcium dependent domain containing 5)
- CA14 (carbonic anhydrase 14)
- CALM1 (calmodulin 1)
- CCDC85B (coiled-coil domain containing 85B)
- CCNC (cyclin C)
- CD33 (CD33 molecule)
- CDHR1 (cadherin related family member 1)
- CEBPD (CCAAT enhancer binding protein delta)
- CEP135 (centrosomal protein 135)
- CEP76 (centrosomal protein 76)
- CNKSR1 (connector enhancer of kinase suppressor of Ras 1)
- CNPY2 (canopy FGF signaling regulator 2)
- CPSF7 (cleavage and polyadenylation specific factor 7)
- CUL9 (cullin 9)
- DACT1 (dishevelled binding antagonist of beta catenin 1)
- EI24 (EI24 autophagy associated transmembrane protein)
- EXOSC4 (exosome component 4)
- FAM182B (family with sequence similarity 182 member B)
- FGA (fibrinogen alpha chain)
- FZD9 (frizzled class receptor 9)
- GNAQ (G protein subunit alpha q)
- GRID2 (glutamate ionotropic receptor delta type subunit 2)
- GTF2F1 (general transcription factor IIF subunit 1)
- GTF2H3 (general transcription factor IIH subunit 3)
- HAX1 (HCLS1 associated protein X-1)
- HBB (hemoglobin subunit beta)
- HESX1 (HESX homeobox 1)
- HEY1 (hes related family bHLH transcription factor with YRPW motif 1)
- HS2ST1 (heparan sulfate 2-O-sulfotransferase 1)
- IFNA2 (interferon alpha 2)
- IL6ST (interleukin 6 cytokine family signal transducer)
- JUN (Jun proto-oncogene, AP-1 transcription factor subunit)
- KAZN (kazrin, periplakin interacting protein)
- MYO10 (myosin X)
- NUBP2 (NUBP iron-sulfur cluster assembly factor 2, cytosolic)
- OR10J1 (olfactory receptor family 10 subfamily J member 1)
- PLEKHH3 (pleckstrin homology, MyTH4 and FERM domain containing H3)
- PVR (PVR cell adhesion molecule)
- RAB27A (RAB27A, member RAS oncogene family)
- RSU1 (Ras suppressor protein 1)
- SLC27A3 (solute carrier family 27 member 3)
- SNCA (synuclein alpha)
- STX1A (syntaxin 1A)
- TRIM13 (tripartite motif containing 13)
- ZWILCH (zwilch kinetochore protein)
- ZWINT (ZW10 interacting kinetochore protein)
- ZXDB (zinc finger X-linked duplicated B)
- ZXDC (ZXD family zinc finger C)

Down-regulated or lower (138):
- ABHD2 (abhydrolase domain containing 2, acylglycerol lipase)
- ACAA1 (acetyl-CoA acyltransferase 1)
- ACAA2 (acetyl-CoA acyltransferase 2)
- ADRB3 (adrenoceptor beta 3)
- AGFG1 (ArfGAP with FG repeats 1)
- AGFG2 (ArfGAP with FG repeats 2)
- AIP (AHR interacting HSP90 co-chaperone)
- AKIRIN2-AS1
- AKR1A1 (aldo-keto reductase family 1 member A1)
- ALDH3A1 (aldehyde dehydrogenase 3 family member A1)
- AMACR (alpha-methylacyl-CoA racemase)
- ANGPT2 (angiopoietin 2)
- AQP1 (aquaporin 1 (Colton blood group))
- ARHGAP35 (Rho GTPase activating protein 35)
- ARL6IP4 (ARF like GTPase 6 interacting protein 4)
- ASIC2 (acid sensing ion channel subunit 2)
- ASMT (acetylserotonin O-methyltransferase)
- ASMTL (acetylserotonin O-methyltransferase like)
- ATF5 (activating transcription factor 5)
- ATG9A (autophagy related 9A)
- ATN1 (atrophin 1)
- ATP2A3 (ATPase sarcoplasmic/endoplasmic reticulum Ca2+ transporting 3)
- B4GALT1 (beta-1,4-galactosyltransferase 1)
- BCLAF1 (BCL2 associated transcription factor 1)
- BHLHE40 (basic helix-loop-helix family member e40)
- BMP7 (bone morphogenetic protein 7)
- C6orf47 (chromosome 6 open reading frame 47)
- CA4 (carbonic anhydrase 4)
- CACNB1 (calcium voltage-gated channel auxiliary subunit beta 1)
- CAPNS1 (calpain small subunit 1)
- CBFA2T2 (CBFA2/RUNX1 partner transcriptional co-repressor 2)
- CCL5 (C-C motif chemokine ligand 5)
- CCND1 (cyclin D1)
- CCR9 (C-C motif chemokine receptor 9)
- CCT8 (chaperonin containing TCP1 subunit 8)
- CD6 (CD6 molecule)
- CDC40 (cell division cycle 40)
- CDK10 (cyclin dependent kinase 10)
- CDK8 (cyclin dependent kinase 8)
- CEP57 (centrosomal protein 57)
- CLCNKB (chloride voltage-gated channel Kb)
- COBLL1 (cordon-bleu WH2 repeat protein like 1)
- COPZ1 (coat protein complex I subunit zeta 1)
- CPOX (coproporphyrinogen oxidase)
- CREB3L1 (cAMP responsive element binding protein 3 like 1)
- CSRNP2 (cysteine and serine rich nuclear protein 2)
- CSRP2 (cysteine and glycine rich protein 2)
- CTTN (cortactin)
- CYFIP1 (cytoplasmic FMR1 interacting protein 1)
- DCTN5 (dynactin subunit 5)
- DDX6 (DEAD-box helicase 6)
- DDX60 (DExD/H-box helicase 60)
- DGKG (diacylglycerol kinase gamma)
- DLGAP1 (DLG associated protein 1)
- DNAL4 (dynein axonemal light chain 4)
- DPP6 (dipeptidyl peptidase like 6)
- DTNA (dystrobrevin alpha)
- DTNB (dystrobrevin beta)
- ECEL1 (endothelin converting enzyme like 1)
- EHMT1 (euchromatic histone lysine methyltransferase 1)
- EIF4E2 (eukaryotic translation initiation factor 4E family member 2)
- EML3 (EMAP like 3)
- ETF1 (eukaryotic translation termination factor 1)
- FAM149A (family with sequence similarity 149 member A)
- FAM149B1 (family with sequence similarity 149 member B1)
- FBN1 (fibrillin 1)
- FKBP8 (FKBP prolyl isomerase 8)
- FOLR1 (folate receptor alpha)
- FOXA2 (forkhead box A2)
- FUBP3 (far upstream element binding protein 3)
- GABRE (gamma-aminobutyric acid type A receptor subunit epsilon)
- GAD1 (glutamate decarboxylase 1)
- GAPDH (glyceraldehyde-3-phosphate dehydrogenase)
- GART (phosphoribosylglycinamide formyltransferase, phosphoribosylglycinamide synthetase, phosphoribosylaminoimidazole synthetase)
- GBP1 (guanylate binding protein 1)
- GFRA2 (GDNF family receptor alpha 2)
- GMCL1 (germ cell-less 1, spermatogenesis associated)
- GNA11 (G protein subunit alpha 11)
- GNPAT (glyceronephosphate O-acyltransferase)
- GPR137 (G protein-coupled receptor 137)
- GPR153 (G protein-coupled receptor 153)
- GRAMD4 (GRAM domain containing 4)
- GRM2 (glutamate metabotropic receptor 2)
- GTSE1 (G2 and S-phase expressed 1)
- HADHA (hydroxyacyl-CoA dehydrogenase trifunctional multienzyme complex subunit alpha)
- HAUS5 (HAUS augmin like complex subunit 5)
- HAVCR1 (hepatitis A virus cellular receptor 1)
- HCG4 (HLA complex group 4)
- HDAC6 (histone deacetylase 6)
- HEMK1 (HemK methyltransferase 1, mitochondrial release factors N(5)-glutamine)
- HGFAC (HGF activator)
- HOXA10 (homeobox A10)
- HS3ST1 (heparan sulfate-glucosamine 3-sulfotransferase 1)
- HTATSF1 (HIV-1 Tat specific factor 1)
- IKBKB (inhibitor of nuclear factor kappa B kinase subunit beta)
- IKBKE (inhibitor of nuclear factor kappa B kinase subunit epsilon)
- IL12A (interleukin 12A)
- INHBE (inhibin subunit beta E)
- IQSEC3 (IQ motif and Sec7 domain ArfGEF 3)
- ITCH (itchy E3 ubiquitin protein ligase)
- ITGA2B (integrin subunit alpha 2b)
- JPT2 (Jupiter microtubule associated homolog 2)
- KCND3 (potassium voltage-gated channel subfamily D member 3)
- KCNS3 (potassium voltage-gated channel modifier subfamily S member 3)
- LAMA3 (laminin subunit alpha 3)
- LPGAT1 (lysophosphatidylglycerol acyltransferase 1)
- MCM3 (minichromosome maintenance complex component 3)
- MRPL19 (mitochondrial ribosomal protein L19)
- MTMR7 (myotubularin related protein 7)
- NEDD4L (NEDD4 like E3 ubiquitin protein ligase)
- NOTCH1 (notch receptor 1)
- NRAS (NRAS proto-oncogene, GTPase)
- NRIP3 (nuclear receptor interacting protein 3)
- OPLAH (5-oxoprolinase, ATP-hydrolysing)
- PCLAF (PCNA clamp associated factor)
- PCMT1 (protein-L-isoaspartate (D-aspartate) O-methyltransferase)
- PLK1 (polo like kinase 1)
- PODNL1 (podocan like 1)
- PRKACA (protein kinase cAMP-activated catalytic subunit alpha)
- PYY (peptide YY)
- RHOV (ras homolog family member V)
- RIGI (RNA sensor RIG-I)
- RNMT (RNA guanine-7 methyltransferase)
- SERPINA6 (serpin family A member 6)
- SESN1 (sestrin 1)
- SH3BP5 (SH3 domain binding protein 5)
- SMNDC1 (survival motor neuron domain containing 1)
- STAT1 (signal transducer and activator of transcription 1)
- TDRD3 (tudor domain containing 3)
- TIMM9 (translocase of inner mitochondrial membrane 9)
- TM2D3 (TM2 domain containing 3)
- TNIP1 (TNFAIP3 interacting protein 1)
- TRIB1 (tribbles pseudokinase 1)
- URI1 (URI1 prefoldin like chaperone)
- XBP1 (X-box binding protein 1)
- XRCC4 (X-ray repair cross complementing 4)
- ZNF821 (zinc finger protein 821)
- ZNF862 (zinc finger protein 862)
